# Rimonabant_SW 900

Organism: Homo sapiens
Source: Harmonizome dataset Tahoe Therapeutics Tahoe 100M Perturbation Atlas
Set type: drug perturbation
Association: gene-drug perturbation associations by differential expression of gene following drug perturbation
Measurement: gene expression by RNA-seq

Rimonabant perturbation in SW 900 cell line (Tahoe Therapeutics)

Increased expression (100):
- EXT1 (exostosin glycosyltransferase 1)
- GAPDH (glyceraldehyde-3-phosphate dehydrogenase)
- NTN4 (netrin 4)
- FLNA (filamin A)
- NDRG1 (N-myc downstream regulated 1)
- ATP2B1 (ATPase plasma membrane Ca2+ transporting 1)
- NRP1 (neuropilin 1)
- MYH9 (myosin heavy chain 9)
- HIPK2 (homeodomain interacting protein kinase 2)
- LTBP1 (latent transforming growth factor beta binding protein 1)
- NR3C1 (nuclear receptor subfamily 3 group C member 1)
- NPAS2 (neuronal PAS domain protein 2)
- GRB10 (growth factor receptor bound protein 10)
- SEPTIN9 (septin 9)
- PITPNC1 (phosphatidylinositol transfer protein cytoplasmic 1)
- ASPH (aspartate beta-hydroxylase)
- SMAD3 (SMAD family member 3)
- DCBLD2 (discoidin, CUB and LCCL domain containing 2)
- HIVEP2 (HIVEP zinc finger 2)
- CRIM1 (cysteine rich transmembrane BMP regulator 1)
- CD55 (CD55 molecule (Cromer blood group))
- VCL (vinculin)
- CDH11 (cadherin 11)
- VEGFA (vascular endothelial growth factor A)
- MAP4K4 (mitogen-activated protein kinase kinase kinase kinase 4)
- NHS (NHS actin remodeling regulator)
- PLEC (plectin)
- GLIS3 (GLIS family zinc finger 3)
- ACTN4 (actinin alpha 4)
- GALNT2 (polypeptide N-acetylgalactosaminyltransferase 2)
- ITGA2 (integrin subunit alpha 2)
- STC2 (stanniocalcin 2)
- MLPH (melanophilin)
- SPRED2 (sprouty related EVH1 domain containing 2)
- RASAL2 (RAS protein activator like 2)
- FNDC3A (fibronectin type III domain containing 3A)
- SHB (SH2 domain containing adaptor protein B)
- RNF213 (ring finger protein 213)
- ZC3HAV1 (zinc finger CCCH-type containing, antiviral 1)
- LOXL2 (lysyl oxidase like 2)
- PHC2 (polyhomeotic homolog 2)
- RUNX2 (RUNX family transcription factor 2)
- RAB31 (RAB31, member RAS oncogene family)
- KSR1 (kinase suppressor of ras 1)
- ATXN1 (ataxin 1)
- ENO2 (enolase 2)
- TBC1D8 (TBC1 domain family member 8)
- MBNL1 (muscleblind like splicing regulator 1)
- HNRNPA2B1 (heterogeneous nuclear ribonucleoprotein A2/B1)
- ATP2B4 (ATPase plasma membrane Ca2+ transporting 4)
- NRIP1 (nuclear receptor interacting protein 1)
- SDC2 (syndecan 2)
- KCNMA1 (potassium calcium-activated channel subfamily M alpha 1)
- ENAH (ENAH actin regulator)
- WWTR1 (WW domain containing transcription regulator 1)
- FOSL2 (FOS like 2, AP-1 transcription factor subunit)
- ZC3H12C (zinc finger CCCH-type containing 12C)
- CAB39 (calcium binding protein 39)
- TGFB1 (transforming growth factor beta 1)
- MAP1B (microtubule associated protein 1B)
- ABCA1 (ATP binding cassette subfamily A member 1)
- VEGFC (vascular endothelial growth factor C)
- CREB3L2 (cAMP responsive element binding protein 3 like 2)
- RDH10 (retinol dehydrogenase 10)
- SVIL (supervillin)
- SLC7A2 (solute carrier family 7 member 2)
- DPY19L1 (dpy-19 like C-mannosyltransferase 1)
- AKAP12 (A-kinase anchoring protein 12)
- RBPMS (RNA binding protein, mRNA processing factor)
- TSC22D1 (TSC22 domain family member 1)
- CORO1C (coronin 1C)
- ANKRD28 (ankyrin repeat domain 28)
- RBMS1 (RNA binding motif single stranded interacting protein 1)
- TXNRD1 (thioredoxin reductase 1)
- RNF145 (ring finger protein 145)
- PALLD (palladin, cytoskeletal associated protein)
- ACADVL (acyl-CoA dehydrogenase very long chain)
- ATN1 (atrophin 1)
- AGO2 (argonaute RISC catalytic component 2)
- FTL (ferritin light chain)
- CD44 (CD44 molecule (IN blood group))
- UBASH3B (ubiquitin associated and SH3 domain containing B)
- FNDC3B (fibronectin type III domain containing 3B)
- JAG1 (jagged canonical Notch ligand 1)
- ITGB1 (integrin subunit beta 1)
- AOPEP (aminopeptidase O (putative))
- TFPI (tissue factor pathway inhibitor)
- HERC4 (HECT and RLD domain containing E3 ubiquitin protein ligase 4)
- PMEPA1 (prostate transmembrane protein, androgen induced 1)
- SLC6A6 (solute carrier family 6 member 6)
- UBE2E3 (ubiquitin conjugating enzyme E2 E3)
- NPTN (neuroplastin)
- NXN (nucleoredoxin)
- B4GALT5 (beta-1,4-galactosyltransferase 5)
- PKM (pyruvate kinase M1/2)
- MKLN1 (muskelin 1)
- SLC4A7 (solute carrier family 4 member 7)
- PTPRE (protein tyrosine phosphatase receptor type E)
- ASAP1 (ArfGAP with SH3 domain, ankyrin repeat and PH domain 1)
- AREG (amphiregulin)

Decreased expression (100):
- HSP90B1 (heat shock protein 90 beta family member 1)
- PTGS2 (prostaglandin-endoperoxide synthase 2)
- HSPA5 (heat shock protein family A (Hsp70) member 5)
- PTMA (prothymosin alpha)
- CANX (calnexin)
- SQSTM1 (sequestosome 1)
- CXCL8 (C-X-C motif chemokine ligand 8)
- S100A6 (S100 calcium binding protein A6)
- NAMPT (nicotinamide phosphoribosyltransferase)
- TMSB4X (thymosin beta 4 X-linked)
- ATP1B1 (ATPase Na+/K+ transporting subunit beta 1)
- SLC5A3 (solute carrier family 5 member 3)
- NRG1 (neuregulin 1)
- GBE1 (1,4-alpha-glucan branching enzyme 1)
- PLOD2 (procollagen-lysine,2-oxoglutarate 5-dioxygenase 2)
- P4HA1 (prolyl 4-hydroxylase subunit alpha 1)
- P4HB (prolyl 4-hydroxylase subunit beta)
- RPS27A (ribosomal protein S27a)
- TPT1 (tumor protein, translationally-controlled 1)
- CEP350 (centrosomal protein 350)
- ITGA1 (integrin subunit alpha 1)
- TRIO (trio Rho guanine nucleotide exchange factor)
- IER3 (immediate early response 3)
- CALU (calumenin)
- TMEM165 (transmembrane protein 165)
- PDIA3 (protein disulfide isomerase family A member 3)
- GFPT1 (glutamine--fructose-6-phosphate transaminase 1)
- CADM1 (cell adhesion molecule 1)
- NAP1L1 (nucleosome assembly protein 1 like 1)
- ENO1 (enolase 1)
- POLR2A (RNA polymerase II subunit A)
- SCD (stearoyl-CoA desaturase)
- HLA-B (major histocompatibility complex, class I, B)
- RBPJ (recombination signal binding protein for immunoglobulin kappa J region)
- ARL6IP1 (ARL6 interacting reticulophagy regulator 1)
- CALR (calreticulin)
- SEC31A (SEC31 homolog A, COPII component)
- SUCO (SUN domain containing ossification factor)
- SERPINE2 (serpin family E member 2)
- SPDYA (speedy/RINGO cell cycle regulator family member A)
- BIRC6 (baculoviral IAP repeat containing 6)
- RAI14 (retinoic acid induced 14)
- GOLGA4 (golgin A4)
- CNOT2 (CCR4-NOT transcription complex subunit 2)
- KDM3A (lysine demethylase 3A)
- UBC (ubiquitin C)
- RPL34 (ribosomal protein L34)
- ARPC2 (actin related protein 2/3 complex subunit 2)
- USP34 (ubiquitin specific peptidase 34)
- ACBD3 (acyl-CoA binding domain containing 3)
- RAB1A (RAB1A, member RAS oncogene family)
- TM4SF1 (transmembrane 4 L six family member 1)
- LRRC23 (leucine rich repeat containing 23)
- TMEM263 (transmembrane protein 263)
- RPL26 (ribosomal protein L26)
- IRAK3 (interleukin 1 receptor associated kinase 3)
- TMSB10 (thymosin beta 10)
- VIM (vimentin)
- RABGEF1 (RAB guanine nucleotide exchange factor 1)
- ERRFI1 (ERBB receptor feedback inhibitor 1)
- TAS2R14 (taste 2 receptor member 14)
- FAM13A (family with sequence similarity 13 member A)
- HSP90AB1 (heat shock protein 90 alpha family class B member 1)
- PDIA4 (protein disulfide isomerase family A member 4)
- RPS24 (ribosomal protein S24)
- FTH1 (ferritin heavy chain 1)
- PLIN2 (perilipin 2)
- RPL31 (ribosomal protein L31)
- ZBTB20 (zinc finger and BTB domain containing 20)
- NPM1 (nucleophosmin 1)
- ARID4B (AT-rich interaction domain 4B)
- ZCCHC7 (zinc finger CCHC-type containing 7)
- YWHAE (tyrosine 3-monooxygenase/tryptophan 5-monooxygenase activation protein epsilon)
- ZMYND8 (zinc finger MYND-type containing 8)
- CD109 (CD109 molecule)
- SOD2 (superoxide dismutase 2)
- MRPS6 (mitochondrial ribosomal protein S6)
- IRF2BP2 (interferon regulatory factor 2 binding protein 2)
- EFNA5 (ephrin A5)
- RPL37A (ribosomal protein L37a)
- RSF1 (remodeling and spacing factor 1)
- EIF2AK3 (eukaryotic translation initiation factor 2 alpha kinase 3)
- TPR (translocated promoter region, nuclear basket protein)
- LOX (lysyl oxidase)
- H1-0 (H1.0 linker histone)
- TPM4 (tropomyosin 4)
- SLC25A37 (solute carrier family 25 member 37)
- P4HA2 (prolyl 4-hydroxylase subunit alpha 2)
- TFPI2 (tissue factor pathway inhibitor 2)
- NOP58 (NOP58 ribonucleoprotein)
- RPS25 (ribosomal protein S25)
- MTDH (metadherin)
- CYP1B1 (cytochrome P450 family 1 subfamily B member 1)
- TRA2A (transformer 2 alpha homolog)
- HDLBP (high density lipoprotein binding protein)
- BLZF1 (basic leucine zipper nuclear factor 1)
- TAF1D (TATA-box binding protein associated factor, RNA polymerase I subunit D)
- SRP72 (signal recognition particle 72)
- RPL35A (ribosomal protein L35a)
- SBF2 (SET binding factor 2)
